Gene set: promethazine-5317
Species: Homo sapiens
Database: Harmonizome dataset CMAP Signatures of Differentially Expressed Genes for Small Molecules
Set type: small molecule perturbation
Association: gene-small molecule associations by differential expression of gene following small molecule perturbation
Measurement: gene expression by microarray

Increased expression (100):
AAGAB, ADAP1, ADPRM, ALDH4A1, ANKRD12, ASPH, ASPHD1, ATM, BATF, BAZ1B, BAZ2A, BCL9, BMP1, CABIN1, CAMK1, CASP9, CENPO, CEP164, CIDEB, CNNM1, CSPP1, DDX43, DOHH, DTX2P1-UPK3BP1-PMS2P11, EFNA3,
EML2, ENTPD4, FAM131A, FGD1, FLCN, GABBR2, GALC, GCAT, HLA-J, HMOX1, ICA1, ICAM1, IFI35, IFI6, IFIT1, IFITM1, IL17RA, INSIG1, JRK, KANSL1L, KCNG1, KDM4C, KIF1A, KMT5A, KRT17,
LAMC2, LAMC3, LARP6, LILRB3, LOC644450, LRRC20, LRRC49, LSS, MAFF, MAPT, MCOLN1, MDM2, METTL25B, MPP2, MT1F, MVD, MXD3, NAB1, NPIPB3, OGFR, OSBPL2, PIK3R2, PLCB3, PLCG1, PLPP3,
POM121, RBPMS, REX1BD, RPL23AP32, RUNX1, RYR2, SCD, SLC23A2, SLC25A37, SLC27A6, SMURF1, SORBS3, SREBF2, ST6GALNAC4, STAT6, SUZ12P1, TEP1, TREX1, USP22, VAMP2, WFDC2, ZFAND6, ZFTRAF1, ZNF34, ZSCAN26

Decreased expression (99):
ABCC4, ACTR3B, ADGRA3, AEN, ALDH1B1, ANKRD36, APPL1, ASB6, ATG2A, ATG4A, AXIN1, BAK1, BDH2, BRIX1, BRPF1, CBX7, CIAO3, CRADD, CTSC, CTSK, CYP1A1, DHRS11, DHX57, DNAAF2, DNAJC3,
EXOC5, FANCF, FEM1C, FGGY, FKTN, FOXRED2, FUCA1, GABPA, GALNT14, GAR1, GCLM, GLCE, GLI3, GMEB1, GUCY1B2, H1-3, HECTD4, HIRA, HIRIP3, HP1BP3, KIF16B, KRABD4, LHPP, LINS1, LMNB1,
MED24, MEN1, MIR22HG, MNS1, NAA50, NIPSNAP2, OSGEPL1, P2RY6, PIBF1, PLEKHA1, POLDIP2, POLR2J2, PRMT7, PTK6, RASSF1, RBM41, RCL1, RGS17, RIOX1, RNF113A, RPL39L, SGPP1, SLC2A10, SLC30A1, SLC6A14,
SOS1, SOX3, SUSD4, SYTL2, TAF1A, THAP10, TIMM9, TPCN1, TRMU, TULP4, TWSG1, TXNL4B, UBXN8, UGGT1, UGGT2, USP6NL, VPS11, WWC3, YRDC, ZC3H3, ZNF211, ZNF573, ZNF668, ZNF768
